# colchicine homo sapiens gpl3386 gds1753 chdir

Organism: Homo sapiens
Source: Enrichr library Drug Perturbations from GEO 2014
Set type: genes differentially expressed after treatment with a drug or compound
Resource: http://www.ncbi.nlm.nih.gov/geo/

Up-regulated or higher (204):
1321598, 1391644, AA135912, AA151917, AA229673, AA235347, AA256385, AA406311, AA418744, AA431438, AA451854, AA451886, AA453170, AA454711, AA454754, AA478752, AA490474, AA669532, AA682623, AA701502, AA704537, AA722599, AA769721, AA864269, AA873701,
AA902302, AA918057, AA947186, AA947306, AA953356, AA989210, ABHD5, ACSL4, ADD2, ADH6, AI004144, AI016824, AI207153, AI216627, AKAP12, ALDH1L2, ARHGAP10, ARL4C, ASB1, ATOX1, AW072750, B3GALT6, B3GLCT, B3GNT5, BACH1,
BCAP29, BIRC3, BMP2, CALD1, CAMTA1, CARD8, CARS1, CCBE1, CD59, CDH11, CDV3, CEBPB, CFAP47, CLIP1, COL4A5, CORO1C, COXFA4L3, CPEB4, CX3CL1, CYP1B1, CYRIA, DCBLD2, DOCK10, DOCK2, DPF3,
EML1, FAM167A, FAM219A, FBLN5, FLT1, FOSL1, FSTL3, GAD1, GALNT6, GDF5, GLIPR1, GOLT1B, GPNMB, H12769, H16237, H27617, H82273, HS6ST3, IER5L, IL1RAP, IMAGE, ITGA2, ITPKB, JUNB, KITLG,
KLF4, LOC100126784, LOC96610, LY6K, LYST, MAF, MAP7D3, MARK4, MAST2, MATN2, MEF2A, MFAP4, MFSD12, MGLL, MIR100HG, MPZL2, MRNIP, MT1M, MTHFD2, MTURN, MXD1, MYH9, MYLK, N20968, N53172,
N62407, N80834, NBR1, NEK2, NEXN, NFKBIZ, NPC1, NRXN3, ODF2, OSBPL8, PGRMC2, PHTF2, PLEKHO1, PMAIP1, PMEPA1, PRKCA, PRR16, PVR, PWRN1, R09521, R63816, R93651, R96393, RAB23, RAB3IL1,
RASD1, RASSF1, RBCK1, RBM47, RGMB, RHBDF2, RNF7, RPS6KL1, RRAS2, RUMY2, RUMY4, RUNX1, SACS, SC5D, SDAD1, SGO2, SH2D5, SLC25A24, SLC7A2, SPAG9, SPOCD1, SPRED1, SSR3, ST3GAL6, ST7,
STC1, STC2, T55931, T58652, T62084, T83209, TGFB2, TM4SF18, TMEM158, TMEM217, TNFSF15, TNS3, TPTE, TRAF1, TRIO, TUSC3, UBE2J1, UCK2, UGCG, UGGT2, USP25, VAMP2, VKORC1L1, W68265, W70097,
WDFY1, WFDC21P, ZNF850, ZNRD2

Down-regulated or lower (161):
*MITOCH. CONT. IMAGE, AA099050, AA134285, AA452909, AA486253, AA493249, AA702785, AA894776, AA909127, AA953560, AA954443, ABCA6, ADGRG6, ADGRL2, AI142552, AI214697, AI263603, AI282043, AI367768, AI928665, AKT1S1, ALG8, ARFGAP1, ARL2BP, B3GNT2,
BIN2, BLOC1S6, BRF2, C20orf204, CARHSP1, CAVIN3, CDH24, CEP68, CGNL1, CHST15, CHST2, CNPY2, CYBA, CYYR1, DCTPP1, DENND4C, DEPP1, DHX35, EDEM1, EGFL7, EIF3L, ELF3, EXTL2, FAT4, FAXDC2,
FBXO46, FRAT2, GATA4, GATM, GIMAP5, GLS, GNB1, GPR146, H25223, H68542, HBS1L, HELLS, HERC2P9, IGF1R, IGSF1, ILDR2, ILF3, IMAGE, ISOC2, JADE2, KCNMB4, KCTD12, KHK, KMT2C, KXD1,
LAMP5, LDB2, LMO2, LOC100507043, LRATD2, MAL2, MAP7D2, MIR503HG, MTUS1, MYCN, MYLIP, N22684, N26608, N39101, N59690, N76608, N77345, NASP, NEBL, NEK6, NFIA, NREP, NUDT4B, OAS2, OLIG2,
PALMD, PBX1, PDE4B, PGRMC1, PLAC8, PLEK, PRXL2A, PTGIS, R06377, R09890, R20263, R62604, R66585, R67982, RAB6A, RBM6, RBM8A, RBPJ, RCC2, RHOB, RHOJ, RNF150, RPS6KA5, SASH1, SCD,
SCN8A, SEMA6C, SEPTIN11, SEPTIN2, SETD7, SHC1, SLC22A23, SLC38A3, SLC71A2, SNCAIP, SNORD22, SOX4, SPTLC3, SRRT, ST18, ST3GAL5, T70752, TGM2, THSD7A, TMEM144, TMEM258, TMEM37, TMT1A, TNFRSF11A, TNFSF10,
TNS2, TPD52, TRIM62, TSLP, UBE2L6, VASH1, VASP, VWA5A, W92134, WSB1, ZNF268

Study: GDS1753
